Expression In Caudate Nucleus Of 18 Mon HdhQ150 HD Mice GSE32417
Homo sapiens, Enrichr library HDSigDB Human 2021

Study: GSE32417
Set type: gene signatures collected for Huntington's disease research
Resource: https://www.hdinhd.org/

Genes (13):
ADORA2A, CA12, ENPP6, GPR6, GPX6, PDE10A, PENK, PRKCQ, RYR1, SCN4B, SEMA3D, SLC4A11, TMC3
